# Profiling Stag2 Mutant K562 GSE131448 2

Organism: Mus musculus
Source: Enrichr library RNAseq Automatic GEO Signatures Mouse
Set type: genes differentially expressed between conditions of a GEO RNA-seq study

Up-regulated or higher (250):
Abhd5 Ablim1 Ace Acrbp Acsm3 Adcy6 Adgra3 Adgrb2 Adgrg6 Aebp1 Akap13 Alas2 Amotl1 Ank Ank2 Ank3 Anxa2 Anxa6 Aqp1 Aqp2 Arhgef5 Arl4c Asic1 Atosb Atp1b4
Bace2 Brpf3 Btg2 Ca2 Camk2n1 Cd276 Cd9 Cdkn1a Celf2 Cilp Clcn5 Clstn1 Cmtm7 Cnr1 Cobl Col18a1 Col4a5 Cpq Crem Crtc1 Ctnnb1 Cyp26a1 Cyp26b1 Dab2ip Dennd5b
Dipk2a Dmtn Dnah6 Drd2 Edc3 Enah Enc1 Erg Ermap Farp1 Fbln2 Fech Fev Fgfr1 Fgfr2 Flnc Fmod Fn1 Fras1 Frem1 Frmd4a Furin Fyn Fzd3 Gabarapl1
Gbp7 Gja1 Gjc1 Glp1r Gm3470 Gm5843 Gnb5 Gng12 Gprc5c Has1 Hdc Hexa Hivep2 Hoxa1 Hoxa2 Hoxa3 Hoxa7 Hoxc12 Hoxc13 Hs3st3b1 Htra1 Id2 Igf1r Insr Itga9
Itsn1 Elk3 Kel Kif1a Kirrel1 Kit Lamc1 Laptm4b Lratd1 Lrfn3 Lrp1 Lrrc4b Ltbp1 Ltbp3 Maged2 Malt1 Man2c1 Map1a Map4k4 Mcf2 Mdga1 Mdk Mertk Mme Mrc2
Mt2 Mxra8 Myef2 Myo1a Myof Myzap Neo1 Nfatc4 Nptn Nr2f1 Nr4a2 Nrcam Nrip1 Oaz2 Obsl1 Optn Pard3 Pbx1 Pbx3 Pde11a Pdk2 Pea15a Pi16 Pkdcc Pak1
Plcl2 Plekha6 Plekha7 Plpp4 Pmepa1 Pof1b Ppfibp1 Ppp2r2c Ppp3ca Prox1 Ptgs1 Ptk7 Ptms Ptpn14 Ptprf Ptprn Ptpru Tns1 Ralgps2 Rarb Rasgrp3 Rbms1 Rbpms2 Rdh10 Reln
Rhd Rph3al Rpp25 Rtkn2 Runx1t1 S100a10 Sema7a Serping1 Serpini1 Sesn3 Sgip1 Sgk1 Sh3bgrl3 Sh3kbp1 Sh3tc2 Sin3a Skap2 Skil Slc25a37 Slc2a1 Slc2a3 Slc30a4 Slc37a1 Slc39a8 Slc44a1
Slc45a3 Slc4a1 Smad3 Smarca1 Smarcd3 Sox4 Sp6 Sp9 Sparc Sqstm1 Srpx2 Stag1 Stc1 Stk39 Stxbp6 Syne1 Tac2 Tanc1 Tanc2 Tbc1d1 Tent5c Thbs1 Tie1 Timp4 Tinagl1
Tjp2 Tlx1 Tmod1 Tnfrsf19 Tpp1 Trim2 Trio Tspan13 Tspan18 Tspan3 Tspan33 Tspan5 Tubb1 Ube2q2 Ucp2 Usp13 Vgf Vim Wasf1 Wnk4 Ypel3 Zfhx3 Zfp521 Zfta Zswim6

Down-regulated or lower (250):
Actr6, Mmp17, BC048546, Adgrb3, Gm8163, Gm3348, Samsn1, Pkp3, Dnaja3, Pcyt2, Nfia, Spag9, Syt10, Tars2, Etv4, Zfp706, Depdc1b, Pdzd8, Atp5f1b, Robo2, Golga2, Gm10193, Slc25a5, Krt10, Erbb3,
Gars1, Pkp4, Fbxl16, Dock11, Col14a1, Atg4c, Mrps9, Sdhb, Ankhd1, Ublcp1, Uqcrc2, AI413582, Tc2n, Lbr, Ccng1, Hpgd, Foxh1, Rplp2, Ssr3, Eif2s2, Psat1, Idh2, Ppp2r5c, Hprt1, Mthfr-ps1,
Ccnd1, Pgap2, Slc25a42, Lcp1, Slc6a6, Lmnb1, Gtf2h3, Mcts1, Akr1c20, Pcsk9, Got1, Hdac3, Arhgap15, Znrf1, Chchd6, Ndufs2, Mpc1-ps, Tmem108, Rnf24, Gm14723, Arl4a, Phb2, Inpp5j, Cfhr1, Stat5a,
Opa1, Acat2, Gcat, Dhrs11, Myo16, Galm, Fkbp5, Hspa9, Rcor1, Tubgcp5, Shmt2, Ccnh, Cyp51, Rhobtb3, Gm3170, P2ry1, Tfb1m, Acss2, Pxn, Plcd1, Ifitm1, Mlf1, Smap2, Qpctl, Taf9,
Tent2, Smagp, Atg3, Icam5, Stag2, Rbl2, Atp6v0a2, Mtif2, Def6, Gm7823, Cnot8, Dld, Fzd4, Ddit4, Eif3m, Serpinb9e, Papss1, Thoc5, Gramd4, Net1, Adgrv1, Nckap1l, Osbpl3, Hspg2, Snta1,
Eif3c, Tufm, Slc15a1, Impdh2, Acly, Elovl5, Lrp8, Ash2l, Hsd17b4, Gm13669, Ttc7b, Gm9755, Ica1, Pgghg, Elovl7, Lars1, Gm2223, Acap1, Hmgcr, Pdgfa, Septin8, Gm14665, Oxct1, Eif2a, Kynu,
Skp2, Cnksr3, Jak2, Gm13462, Tmsb4x, Canx, Ipo11, S100a6, Inpp5d, Laptm5, Creb3l1, Mars1, Mios, Hand2, Ptk2b, Gm7488, Lsr, Prkar2b, Eif4b, Mef2c, Cars1, Lrba, Rad50, Slc39a3, Coro1a,
Antxr2, Gemin2, Ppm1j, Lcp2, Eif2s3y, Gm17450, Dock8, Tmem156, Ckmt1, Lin28a, Ltn1, BC052040, Tnfrsf21, Prg2, Atp23, Rpusd3, Fads1, Atp2a3, Arhgap18, Tkt, Nampt, Slc25a25, Stat5b, Arl14epl, Cab39l,
Cdc42bpa, Khk, Plcl1, Coq3, Dlk1, Slc9a5, Tmem161b, Iqsec2, Nts, Vapa, Lepr, Ryr1, Tpd52l1, Scd3, Atf4, Bmx, Cystm1, RP23-6C3.3, Was, Prune1, Gm20091, Asns, Diaph1, Prkcb, Gm6195,
Fyb1, Fh1, Kcnh3, Fmnl1, Slc7a5, Zbtb11, Fez1, Mpc2, Rdh12, Tmem209, Duxbl1, Epcam, Ppip5k2, Tnfaip8, Rnf182, Ptprc, Glul, Popdc3, Calb1, Ripor1, Ppp2r5a, Eml2, Prx, Ufl1, Elovl6

Study: GSE131448
